# BRD-K78866450

Organism: Homo sapiens
Source: Harmonizome dataset LINCS L1000 CMAP Chemical Perturbation Consensus Signatures
Set type: small molecule perturbation
Association: gene-small molecule associations by differential expression of gene following small molecule perturbation
Measurement: gene expression by L1000 assay

Increased expression (160):
SEC61A2, PAAF1, PTER, P2RY14, ARHGAP15, ACOX3, CD53, CRYZL1, DERA, UQCRQ, CCN3, ARAP2, GALK2, MFF, TMLHE, SORD, RAB20, PCTP, PSMB9, C3, SPATA7, PLN, STX18, CD86, CHCHD3,
EPM2A, GPR65, KRT10, ERAP2, MBD5, HIBCH, POLA1, SNX24, ASAH1, COX11, PUDP, C8orf44, POLR2G, CLDN10, BMP2K, SERPINB1, GRSF1, HLA-DRA, MTERF1, TESMIN, NXPE3, TBC1D19, KIF5B, TBCE, SRI,
TNFSF12, APOO, GUCY1A2, RNF170, HLA-DRB1, SNRPD2, OPTN, CYBB, MSRB2, NUDT6, VAV3, RABEPK, WDR48, GZMA, PLGRKT, MALT1, SOAT1, RPS21, MATN2, NUBPL, RAB32, EDEM2, LXN, RRAS, RHEBP1,
FBXL4, SPAG16, EPOR, ST20, SLC30A9, RAB29, MAPRE1, NDUFAF1, SENP7, WASHC3, TTC27, SMIM8, TEX11, DYNC2LI1, TSFM, DYRK2, PRR5L, CLEC4A, OGFRL1, P2RX4, ZNF639, MYL5, HOXA11, MLLT10, SPATS2L,
PEX3, B3GALNT1, MYOT, MMP7, CMAS, TMEM100, AIFM1, BANK1, CTSS, MAN2B2, KCNMB4, LETM1, PSMD14, SLC26A2, ADAMTSL3, POP5, COX6A1, RAB28, CHRDL1, H2AJ, NDUFA8, NME5, PPP3CA, PLEKHF2, RPL24,
PPIC, DNAJC10, NIBAN1, ACAT1, PGM1, ABCC4, TRIO, TMEM33, PTGS1, B2M, TSPAN12, DUS4L, ZNF493, ENOX1, CDC16, MAP3K8, CRYGD, PSME1, HLA-DPA1, MPP1, ALDH1A3, TPK1, COMMD8, SOHLH2, SNAPC5,
ATP6V0A2, KIN, TSC22D1, MINDY3, POLR1F, NME7, STAU2, TMEM242, TSPAN31, PIP4K2A

Decreased expression (315):
PEPD, CABIN1, KMT2B, SUPT6H, KCTD15, SUPT5H, PRCC, INTS15, LPAR2, TNK2, EPHB4, SMARCB1, GCKR, POLDIP3, PKMYT1, INTS1, UBQLN4, GSTZ1, RANGAP1, MYBL2, GDF3, TESK1, SH2B2, CDON, RAD54L2,
GCGR, ENG, SF3B4, SLC25A22, RDH16, POU5F1P3, CELSR3, PRRC2A, MAP3K11, UTF1, PAK4, TGFB1, DCAF15, SUPT16H, ZYX, PIDD1, POU5F1B, RPS6KA6, LTB4R, SGTA, SPI1, ZNF146, DPY19L1, GMIP, ASGR2,
LANCL2, CLDN14, ABCB8, COL11A2, GNG13, AUP1, SBNO2, SPMAP2, MAP1S, OR10J1, TRABD, LIG1, ADRA1D, ARHGEF11, CEBPA, POLD1, PLXNB2, NPFFR1, MYO9B, MZF1, RBM42, TMEM39B, CUX2, FOXRED2, PGPEP1,
VAC14, SMAD5-AS1, CHAT, MRTFA, ADAM11, PRRC2B, TRAF4, PTK2B, PES1, RBM25, KIF22, DGKZ, EPHB1, PYGB, NPBWR2, KIFC1, UPF1, KCTD2, PEX2, ADGRL1, DRC4, CNOT3, WNT3, ARHGEF1, PRKCE,
CDT1, PODNL1, ZXDC, PKD1, MIER2, FOXI1, DUS2, HBB, GTSE1, FCN2, CENPBD2P, HCFC1, KPTN, SF3A2, SEC14L4, FOXH1, HMGA1, BFSP2, RHOG, F12, ILKAP, PLXNB3, SLC22A1, ITGA5, ZBTB17,
GRINA, CETP, PIK3R2, SPHK1, PON1, PRR11, GSK3A, GABBR2, NUDC, SLCO1B3, RGS17, KIRREL1, CYTH2, TRIM28, HSF1, ZGPAT, CRYBA1, RXRB, ATAD5, SLC25A28, KLF15, CBS, LCAT, GFOD2, HAPLN1,
SBF1, ARID5A, MUC6, STARD3, MAPK11, IL23A, ANAPC2, CALB1, SMG6, MED16, BAK1, DMRT1, VASH2, SRRT, MMP15, TFAP2B, TLN1, OR10C1, PCIF1, OGFR, THY1, RNF40, TKFC, HTR1B, KCNK7,
AHDC1, SEC61A1, GRK2, SART1, GRTP1, DOK2, PAX7, RCVRN, CACNB1, SCUBE3, SLC36A1, ILRUN, OGDH, HK3, ARHGEF10L, CNNM3, GPATCH1, MRM2, STEAP3, RNASE2, TFF2, ASB1, GRIK3, GRIN2A, MORC2,
SLC25A10, HNF1A, EIF3B, DNMT3L, KRT35, RNF2, PPP6R3, TMEM214, FBXL6, WDR62, PSKH1, GPR173, RRBP1, PRKAR1B, CA5BP1, LSG1, EIF2B5, RIBC2, TIMP2, DYRK1A, CLIP2, COL9A1, BCLAF1, DEAF1, ADCY1,
HSPBP1, RAF1, ATP13A1, C8B, KRI1, BLTP2, NRDE2, ULK1, PLD3, IRX5, OR3A1, SLC25A6, SLC22A3, ADAM15, EPHB6, DUSP21, SIKE1, RUSF1, PCDHGA3, KRT85, CRYBA4, ATP1A1, RRP1B, MCHR1, F5,
HTR1D, BET1L, TOMM40, KLHL11, ZNF701, SSBP3, HGS, C8A, GFRA2, CHRM5, TRIM15, MAST1, UBE2O, PRPF3, CLCNKB, RGS3, SLC6A20, ZBTB48, SNCB, ST8SIA2, CCHCR1, OR2C1, PLEKHH3, HPR, CACNA2D1,
SH2B1, SGSM3, PAK2, TEAD4, CD4, PITPNB, ZNF219, CCT8, ZC3H3, CCT3, PTGER1, INA, UBTF, KNG1, FSHR, TNPO1, FZD9, RASL10A, RBCK1, CXXC1, NONO, ASCL3, KCNC4, CYP4F2, CACNG5,
TMEM259, GAS2, SSTR3, MAP3K10, ARFGAP3, DAGLA, HSF4, ACAN, CDC25B, HAO1, SS18L1, RECQL5, TRAPPC14, ATP8B3, BRD4
